# KLF5 (DataSet_03_149)

Organism: Homo sapiens
Source: KnockTF
Method: differential expression after knockdown or knockout of a transcription factor or cofactor; direction is not given

Most changed genes, in the source's order (500):
ALPP, ASB17, TLR1, MAJIN, S100A9, TNNC1, KRTAP3-1, FREM2, FGB, LOC100132891, SLC4A10, BCHE, LY6D, MUCL1, FGG, CAGE1, TDO2, STEAP2, IFI44L, KIAA1210, SNAI2, ADAM3A, LECT2, BFSP2, GRK7,
CNMD, DKK4, SYN3, PCDHB8, ZNF804B, KRT35, TGM1, SPEM1, IFNA2, PMCH, FMO1, CRCT1, FCRLB, NCKAP5, DNMT3L, BTF3P11, HTN3, ZNF674, PNLIPRP2, PABPC5, GIMAP2, LRRIQ1, ZFP2, MRC1, IL26,
OLIG3, SLC47A1, LHFPL3, OPN1SW, ECRG4, AMPD3, C1QTNF2, MYL2, SPATA1, SPAG17, C8orf48, TUBBP5, NLRC3, SMTNL1, PI3, ANKRD7, AQP8, CPA2, SLPI, KCNJ11, COL19A1, MIR646HG, PCDH8, CNTN3, LINC01553,
FES, FGFBP2, NID2, UNC45B, KRTAP19-3, ZNF649, CCDC140, FAM47B, SFTA3, CLGN, KCNN4, MOGAT3, OR2B3, S100P, TCEAL7, LOC100130452, PKD1L1, ALDH1A2, OR52A1, DQX1, MMP17, SRRM5, SEMA3D, CDY1, LGALS13,
SYNPO2L, ZNF876P, CHGA, CRLF1, C9, SLC18A2, NPTX2, CRYBA4, P2RY14, KCND2, LGSN, MLC1, PALM, DCAF4L1, COL15A1, SLC6A1, LRRC31, A1BG, PRAP1, DNAJC12, IFNB1, DACT1, CD83, FMR1NB, BEAN1,
WIF1, C5orf46, S1PR1, F13B, NRN1, ANXA13, C5AR1, BEST2, ZNF658, OR6B1, SALL1, HDX, CAV3, NLRP7, PDHA2, HTR2B, VIP, ABCC6P1, LOC154872, TAS2R8, LYPD1, IZUMO2, SERPINF1, SLC35F4, DPP10,
SPOCD1, SMPX, GDF5, LOC100132077, RAD9B, CCDC190, AACSP1, EGFEM1P, IFNG, FCGR1A, TM6SF1, ZSWIM4, SAGE1, KRTAP13-1, GPR88, PPP3R2, DRD5, PLCL1, SPZ1, DIRC3, DEFB108B, ZIC5, PROM1, CPO, PCSK1,
MTTP, SCG3, CHRM5, TNFSF11, CD3D, TMEM61, SPMIP2, INA, RAB3GAP2, WDR87, TH, TEX14, CCR6, DACH2, SLITRK6, PHGR1, FBLN7, RAB9B, RSPO1, SLC22A8, TMEM154, SLC13A2, CD5L, TGFB1I1, PRKAR2B,
PXT1, PSORS1C1, EPHX4, FOSB, GGT1, HSD17B3, PIK3R6, TRIM58, SHISA6, ZNF560, GLUD2, ADGRA1, SCEL, LINC01590, RSPH4A, ZIC3, IFI16, NKX2-8, IL12B, ITLN1, KLK11, MYH6, RBP7, DSG1, PDE6C,
LOC100294362, PNPLA1, PLCD4, MAMDC2, DLEU7, IL12RB2, STATH, DRD1, SERPINA3, PPEF1, APOA1, SEMA3E, H3C1, FBLL1, C5, STX19, F9, C20orf141, ADAMTSL5, CEACAM6, TMEM200A, SPG7, UGT2B4, SLITRK4, ZNF175,
TSPAN7, ROBO2, DEFB127, MYBPC2, CMTM2, SDSL, KLKB1, KL, UBXN11, AMHR2, HTRA4, CSF2RB, DDC, INTS4P1, HOXA5, KRT36, MLF1, HPGDS, TMED6, KLF1, LOC285627, COL6A3, KLRA1P, OR51B4, LOC283194,
CSNK1A1P1, DCDC2B, TMSB4Y, DPY19L2P3, SYT14, KIF27, CFAP276, MMP26, PRDM13, RNF125, COX7B2, PHYHIP, ALDH1A1, C1QTNF4, FBXO27, MAP1LC3B2, GABRG2, OR6A2, CD177, GADL1, TAS2R19, LGALS4, TTR, JCHAIN, KLF5,
TEKT2, LELP1, IFNA14, OR2B2, LORICRIN, PCDHGA3, GNAT3, CARNS1, ELOVL4, AGRP, CLCA4, XIRP2, ANO4, S100G, MAP2, OGN, COLEC11, TTC16, OR51E1, KCNV2, SH3GL1P1, DYNLT5, PDZK1, ITM2C, EPB42,
FAM162B, CALML6, LY96, RIPPLY1, MS4A6E, LXN, SLC22A1, GLIS1, OLFML3, CD160, CNOT12, LY86, IGSF5, GPR146, RAG2, POU4F1, TMEM63C, OR1E1, GKN2, OR7A10, USH2A, MGC15885, ZNF469, SLC66A1LP, TCP11,
PKD1L1-AS1, SPACA4, GPR22, FOXG1, MEPE, ZDHHC15, RANBP3L, SPINK1, FAM170A, DSC1, STAG3, C1S, CASP14, CRHBP, MYO18B, FGA, SH3RF3, FIGLA, HAO1, MIR302B, FETUB, RAVER2, KRT32, ABCG4, KRT6A,
PALS2, KCNB2, SI, CRYGA, SPOCK1, CYP7A1, RIBC2, MIOX, RTP4, ZNF157, FAM184B, DEGS2, SMCO1, TEX56P, CLCA3P, S100A12, ARHGEF26, CLDN2, C4BPA, SLC5A2, CACNA2D3, SEMA3C, LRRC3, CST9L, SAMD4A,
SHPRH, MXRA5, MIR4296, CCT8L2, SPATA16, CLIC2, OXGR1, ZNF660, TNS2, COL4A1, DOCK10, FLG2, BCL2A1, LRRC17, PLA2G4C, TBC1D28, H2BC11, EVI2A, TAMALIN, CRISPLD1, CAPZA3, LINC02145, S100A8, HMGB2, ASB5,
TXK, CEACAM5, TPRG1, ZNF300P1, ACTR3BP2, DEFA5, CLDN16, PCOLCE2, CHAD, CNTN4, KRT72, S100A5, MMP10, GCG, VTCN1, CDH10, IYD, CDC14C, APIP, RIPPLY2, SERPIND1, ZCWPW2, PYCARD, HOXD4, PRRT3,
SLCO6A1, KCNJ13, ESPN, H2BC4, REG1B, KATNAL2, KCNS3, CDH18, TTLL2, SGK2, GNRHR2, CFAP90, HYAL1, GBP1, OLFML1, SPINK2, GPR82, GGN, TAAR1, KCNQ5, FOLR1, OLIG1, HOXB2, GUCY1A2, SCG5,
SCN3A, CCDC110, HOTAIR, CPNE8, RTP1, CCIN, PNMT, IQGAP2, FBXO39, FOXF1, LOC1720, CCDC42, POU5F1P4, TARP, KLF17, DPYD, PATE2, DYDC1, RARRES2, ZNF549, TCF24, PSMA8, UPK2, IRS2, GPR150
